Bestatin (hydrochloride)_hTERT-HPNE
Homo sapiens, Harmonizome dataset Tahoe Therapeutics Tahoe 100M Perturbation Atlas

Bestatin (hydrochloride) perturbation in hTERT-HPNE cell line (Tahoe Therapeutics)

Set type: drug perturbation
Association: gene-drug perturbation associations by differential expression of gene following drug perturbation
Measurement: gene expression by RNA-seq

Increased expression (100):
HLA-B, PAPPA, B2M, GREM1, INHBA, FTL, FN1, PABPC1, CALR, CANX, COL1A1, SPARC, HSP90B1, STC2, TGFBI, HLA-A, HSPA5, CCND1, COL6A1, LMNA, ADM, FBN1, EGR1, SFTPA2, RPL35A,
PRKAR1A, RPLP1, TPT1, SAMD4A, PRKG1, IGFBP4, SEPTIN9, SERPINE2, CD63, RPS19, TAF15, TIMP1, STC1, VEGFA, QSOX1, COL3A1, IGF2, HLA-C, CD55, NCKAP5, LOC102724023, SRRM2, FAM107B, CXCL8, IFI6,
NPTX1, MMP14, COL5A2, FTH1, ASAP1, NPAS2, IER3, LDHA, DNER, ITPRID2, NFE2L1, IFIT3, RNF213, SF3B2, GPC6, PTMA, EGLN3, CDH13, SERPINB2, CEMIP, ROCK1, MCL1, AXL, CAVIN1, SLC2A3,
MYL6, ERRFI1, NKD1, DSPP, EZR, PLEKHA5, SLC5A3, ZBTB38, GABARAPL2, YBX3, SSBP2, RPL31, IGF1R, HILPDA, LMAN1, AHRR, MGST1, GRIK5, INSIG1, NUCKS1, PPIB, IFITM3, IGF2BP3, TRPC4, HLA-E

Decreased expression (100):
- GAPDH (glyceraldehyde-3-phosphate dehydrogenase)
- VIM (vimentin)
- COL6A3 (collagen type VI alpha 3 chain)
- NALF1 (NALCN channel auxiliary factor 1)
- CD44 (CD44 molecule (IN blood group))
- MYO10 (myosin X)
- HMGA2 (high mobility group AT-hook 2)
- FNDC3B (fibronectin type III domain containing 3B)
- JARID2 (jumonji and AT-rich interaction domain containing 2)
- MAP4K4 (mitogen-activated protein kinase kinase kinase kinase 4)
- MMAB (metabolism of cobalamin associated B)
- UBC (ubiquitin C)
- FAM13A (family with sequence similarity 13 member A)
- PDE3A (phosphodiesterase 3A)
- SPAG9 (sperm associated antigen 9)
- GBE1 (1,4-alpha-glucan branching enzyme 1)
- RAI14 (retinoic acid induced 14)
- ADGRB3 (adhesion G protein-coupled receptor B3)
- NAA16 (N-alpha-acetyltransferase 16, NatA auxiliary subunit)
- ELL2 (elongation factor for RNA polymerase II 2)
- PALM2AKAP2 (PALM2 and AKAP2 fusion)
- UACA (uveal autoantigen with coiled-coil domains and ankyrin repeats)
- EEF2 (eukaryotic translation elongation factor 2)
- GLIS3 (GLIS family zinc finger 3)
- ERO1A (endoplasmic reticulum oxidoreductase 1 alpha)
- TFPI (tissue factor pathway inhibitor)
- NAV2 (neuron navigator 2)
- ITGA2 (integrin subunit alpha 2)
- MED13L (mediator complex subunit 13L)
- KLF7 (KLF transcription factor 7)
- RFX8 (regulatory factor X8)
- AHNAK (AHNAK nucleoprotein)
- LOX (lysyl oxidase)
- NDRG1 (N-myc downstream regulated 1)
- RAPGEF2 (Rap guanine nucleotide exchange factor 2)
- COPA (coat protein complex I subunit alpha)
- PPFIBP1 (PPFIB scaffold protein 1)
- ZEB1 (zinc finger E-box binding homeobox 1)
- MAP1B (microtubule associated protein 1B)
- P4HA1 (prolyl 4-hydroxylase subunit alpha 1)
- ARHGAP21 (Rho GTPase activating protein 21)
- ASPH (aspartate beta-hydroxylase)
- DCBLD2 (discoidin, CUB and LCCL domain containing 2)
- CHD1 (chromodomain helicase DNA binding protein 1)
- EMP1 (epithelial membrane protein 1)
- LAMC1 (laminin subunit gamma 1)
- LIMS1 (LIM zinc finger domain containing 1)
- OXR1 (oxidation resistance 1)
- AKAP13 (A-kinase anchoring protein 13)
- CALU (calumenin)
- MMP1 (matrix metallopeptidase 1)
- VCL (vinculin)
- ACTG1 (actin gamma 1)
- NAV1 (neuron navigator 1)
- ANKRD28 (ankyrin repeat domain 28)
- NR3C1 (nuclear receptor subfamily 3 group C member 1)
- MON2 (MON2 regulator of endosome-to-Golgi trafficking)
- SPRED1 (sprouty related EVH1 domain containing 1)
- ATP13A3 (ATPase 13A3)
- DYNC1H1 (dynein cytoplasmic 1 heavy chain 1)
- SEPTIN11 (septin 11)
- PRRC2C (proline rich coiled-coil 2C)
- ANO6 (anoctamin 6)
- GPATCH2L (G-patch domain containing 2 like)
- ADAMTS6 (ADAM metallopeptidase with thrombospondin type 1 motif 6)
- NKTR (natural killer cell triggering receptor)
- KIAA1549L (KIAA1549 like)
- ZFC3H1 (zinc finger C3H1-type containing)
- VPS13B (vacuolar protein sorting 13 homolog B)
- SFPQ (splicing factor proline and glutamine rich)
- PCBP2 (poly(rC) binding protein 2)
- UBA6 (ubiquitin like modifier activating enzyme 6)
- EIF4A1 (eukaryotic translation initiation factor 4A1)
- SETD5 (SET domain containing 5)
- KPNA4 (karyopherin subunit alpha 4)
- ATP2B1 (ATPase plasma membrane Ca2+ transporting 1)
- ENO1 (enolase 1)
- ARPC2 (actin related protein 2/3 complex subunit 2)
- KDM3A (lysine demethylase 3A)
- RSRP1 (arginine and serine rich protein 1)
- MBD5 (methyl-CpG binding domain protein 5)
- LHFPL2 (LHFPL tetraspan subfamily member 2)
- WWTR1 (WW domain containing transcription regulator 1)
- TBC1D23 (TBC1 domain family member 23)
- GOLGA4 (golgin A4)
- GDI2 (GDP dissociation inhibitor 2)
- CD59 (CD59 molecule (CD59 blood group))
- ABI3BP (ABI family member 3 binding protein)
- LOC112694756 (uncharaterized LOC112694756)
- PHIP (PHIP subunit of CUL4-Ring ligase complex)
- CDC27 (cell division cycle 27)
- GPHN (gephyrin)
- MMP12 (matrix metallopeptidase 12)
- ZC3H11A (zinc finger CCCH-type containing 11A)
- SEC24D (SEC24 homolog D, COPII component)
- P4HB (prolyl 4-hydroxylase subunit beta)
- SLC38A2 (solute carrier family 38 member 2)
- UBR5 (ubiquitin protein ligase E3 component n-recognin 5)
- SEC31A (SEC31 homolog A, COPII component)
- KCNMA1 (potassium calcium-activated channel subfamily M alpha 1)
